CPC005 A549 24H-citalopram hydrobromide-10.0
Homo sapiens, Enrichr library LINCS L1000 Chem Pert

Set type: genes differentially expressed after treatment with a drug or compound
Resource: https://clue.io/

Up-regulated or higher (33):
ATXN7L1, AURKA, ZWILCH, TAFAZZIN, CYP1A2, ERAP1, KCNA3, INO80B, ZWINT, ZXDC, OSBPL7, DBI, SYNRG, CLCNKB, LHX1, COPZ2, ZXDB, CSK, NRG1, BRD3OS, ATRAID, IFT122, ATP6V1C1, TDRD3, CPOX,
DSN1, ITGB5, ABHD2, FAM50A, ITGA4, LRPAP1, CD55, PCLAF

Down-regulated or lower (40):
- APC2 (APC regulator of Wnt signaling pathway 2)
- FRMPD1 (FERM and PDZ domain containing 1)
- AHNAK (AHNAK nucleoprotein)
- ASAP2 (ArfGAP with SH3 domain, ankyrin repeat and PH domain 2)
- CCDC22 (CCC complex scaffolding subunit CCDC22)
- ARHGEF2 (Rho/Rac guanine nucleotide exchange factor 2)
- ZNF821 (zinc finger protein 821)
- NOS2 (nitric oxide synthase 2)
- ATXN2L (ataxin 2 like)
- CACNB2 (calcium voltage-gated channel auxiliary subunit beta 2)
- HLTF (helicase like transcription factor)
- IL17RC (interleukin 17 receptor C)
- TIPARP (TCDD inducible poly(ADP-ribose) polymerase)
- NOTCH2 (notch receptor 2)
- KEAP1 (kelch like ECH associated protein 1)
- ATAD2 (ATPase family AAA domain containing 2)
- ADA (adenosine deaminase)
- LST1 (leukocyte specific transcript 1)
- CCHCR1 (coiled-coil alpha-helical rod protein 1)
- CD63 (CD63 molecule)
- PRAF2 (PRA1 domain family member 2)
- BAHCC1 (BAH domain and coiled-coil containing 1)
- IDUA (alpha-L-iduronidase)
- GREM2 (gremlin 2, DAN family BMP antagonist)
- HLF (HLF transcription factor, PAR bZIP family member)
- KIF14 (kinesin family member 14)
- HEBP1 (heme binding protein 1)
- RB1 (RB transcriptional corepressor 1)
- EPB41L1 (erythrocyte membrane protein band 4.1 like 1)
- CLN8 (CLN8 transmembrane ER and ERGIC protein)
- CCL18 (C-C motif chemokine ligand 18)
- BCKDK (branched chain keto acid dehydrogenase kinase)
- DRD3 (dopamine receptor D3)
- GAPDH (glyceraldehyde-3-phosphate dehydrogenase)
- RMC1 (regulator of MON1-CCZ1)
- CENPS (centromere protein S)
- FRZB (frizzled related protein)
- SLC2A6 (solute carrier family 2 member 6)
- COX7C (cytochrome c oxidase subunit 7C)
- ATP2B1 (ATPase plasma membrane Ca2+ transporting 1)
